Organism: Homo sapiens
Source: Enrichr library LINCS L1000 Chem Pert
Set type: genes differentially expressed after treatment with a drug or compound
Resource: https://clue.io/

Up-regulated or higher (179):
POLD4, ERC2, ARIH1, BTF3P11, CFH, BCKDK, ABCA2, HAVCR1, CEP83, RHOV, IKBKE, RBM15B, MAPRE3, NIPSNAP1, NEDD4L, COL1A1, NEU2, WFDC8, WASHC4, ABCA6, GPATCH1, CACNB2, FN1, CCDC144A, BCL10,
P4HTM, SMNDC1, GTF3C2, USP1, ENTREP3, REG1CP, CDC45, NOTCH1, ABCA4, HESX1, KHDRBS1, C5, IKBKB, DHTKD1, DPF2, ADCYAP1, PAX4, WASHC3, PUDP, UBE2C, JPT2, DCT, CCNA2, CA4, GYS1,
MPIG6B, ARHGAP19, DAP, CAT, PLS1, BLOC1S1, ATXN10, PRKAG2, EDA, SLC29A1, DTNB, CPOX, FBXO9, AP2S1, PLVAP, EHD1, GET1, CAPN10, FOXRED2, TAF4, CCDC22, BBIP1, PLSCR2, FAM182B, RNF34,
HDAC6, ADCY2, IL15, HIGD2A, DLEC1, GRIK1, NR0B2, MYG1, GTF2H2B, FOSL2, DNMT3L, EMC7, SPPL2B, HEG1, ADH5, CAP1, GPC4, ABCA5, HHLA1, AMACR, CD28, DDX28, SMC1A, CEP76, ALX3,
CARMIL1, CASP10, RIMS2, AKR1C2, LSM14A, DICER1, CALD1, BICD2, TANK, ALG12, ATP5F1D, GAPDH, CCL25, CPNE6, MYRF, GPR22, ATP1A1, AGO2, HSD17B11, DAG1, CTF1, MTCL1, UTP25, PTK2B, GRID2,
PATJ, CORIN, RABL6, BRD3OS, DPM2, HEMK1, MNAT1, BCR, EPOR, PRP4K, RFPL2, GRM7, ADAR, SNCA, SLC30A10, BMP7, CHEK1, ACTL7A, KCNJ3, CLEC4A, CCDC15, SGF29, DDIT4, CHD2, AQP1,
KAT6B, AP3S2, AOX1, GLRX3, ATP2C1, CCR9, H4C4, ARHGAP22, ARL8B, KCNN4, APOE, RFX1, MARS1, BHLHE40, ZPBP, CDH3, CPD, PLXDC1, KIF5C, ENTPD6, PLCE1, NOSIP, FLJ42627, ASRGL1, ANK2,
ABCA3, ERG28, DTNA, SRPK3

Down-regulated or lower (69):
ZNF83, DLK2, STAT5B, TARBP1, APOC4, FLJ11292, CXCR4, CDS2, DNPH1, RGS2, RAC2, ASB6, FASTKD2, ZNF862, ELOC, KIAA0753, PLA2G15, USP6NL, C11orf71, FERMT2, BAHD1, FLJ20712, CCNI, BPHL, ZNF821,
MPP3, CDKL3, F2RL1, PSMG1, BRCA2, CAPRIN2, CDK5RAP3, BCLAF1, PAFAH1B3, DHRS7B, C22orf31, B3GALT1, EPHA5, MAP4K4, RECK, ALX4, MAPKAPK2, CD7, HOXC5, MYO1F, POP4, CFLAR, L1CAM, MAN2B1, FXR1,
DYNC1LI2, DCAF8, ADORA2B, NUSAP1, CEACAM5, CD1E, FAM120A, PRCP, DDX19A, CELA2B, ABCE1, TP53BP1, CCDC59, CACNA1I, NRAS, COL6A1, DPY19L2P2, KRT31, GLS

Gene list: CPC006 HA1E 6H-imd 0354-10.0
